# Thioguanine-12 mg/kg in Corn Oil-Rat-Bone marrow-0.25d

Organism: Rattus norvegicus
Source: Enrichr library DrugMatrix
Set type: genes differentially expressed in rat or human cells and tissues after a compound
Resource: https://ntp.niehs.nih.gov/drugmatrix/

Up-regulated or higher (315):
Abcb10, Abhd8, Abtb2, Acp5, Acta1, Acyp1, Adam10, Adora1, Adora3, Adra1b, Adra1d, Adra2b, Akap4, Aldh1a2, Alox15, Alox5ap, Alpk3, Amfr, Ampd2, Anapc11, Anapc15, Anapc2, Apoa1, Arhgap8, Arpc1a,
Asic3, Asns, Asxl1, Atp1a3, B3gnt7, Baat, Bach1, Banf1, Bcas2, Bloc1s2, Bnip3l, Brd2, Bsg, Btf3, C1qa, C1qb, Ca3, Cabp7, Capn15, Capn9, Carhsp1, Cavin3, Cbx5, Ccdc174, Ccng1,
Ccr5, Cd320, Cdkn3, Chrna1, Chst10, Cib1, Cish, Clybl, Cndp1, Cnn2, Col1a1, Copb2, Coro1b, Cotl1, Cox7a2l, Creg1, Crmp1, Csde1, Cxhxorf38, Cyb561a3, Cyb5a, Cyp1b1, Cyp2c22, Dapk1, Dazap1,
Ddx24, Ddx27, Deaf1, Degs1, Dhrs1, Dohh, Dpf1, Dpm2, Dusp2, Dusp5, Echdc2, Eef1b2, Efnb3, Emc6, Exoc3l4, Exosc2, Extl3, F3, Faap24, Fabp4, Fam111a, Fam89b, Farsb, Fcna, Folr1,
Foxa3, Fth1, Fxyd2, Gadd45a, Gapvd1, Gars1, Gata1, Gatad2b, Gda, Gfra3, Ghdc, Gldc, Glmp, Glod5, Gnb1, Gorasp1, Gpx3, Grik5, Grm7, Grpr, Gss, Gsta2, Gtpbp2, Gypc, Gzma,
H1f0, H2az2, Hal, Hcfc1r1, Hemgn, Hmga2, Hmox1, Hnrnpf, Hpn, Hscb, Hspa8, Ibsp, Id3, Ifit1, Ifrd2, Inhbe, Inpp5f, Isca1, Isca2, Jkamp, Jun, Katnbl1, Kcna2, Khk, Kifc1,
Kmt2b, Kti12, Lamp1, Lamtor1, Limd2, LOC120101643, LOC641523, Lrba, Lsp1, Ltb4r, Lyz2, Maf1, Mag, Manbal, Map2k5, Map3k12, Map4k3, Mbd3, Mcpt1, Mgat1, Mgat3, Micu2, Mmp2, Mob2, Mpp1,
Mrps11, Mrps5, Msrb1, Musk, Mxd3, Ncoa3, Ndufb8, Neu2, Nipsnap1, Nlgn2, Nop53, Npc2, Nptxr, Nr0b1, Nrbp1, Nudt21, Or7a38e, Orm1, Otud3, P2rx2, Pabir1, Padi3, Papss1, Pcmtd2, Pcsk7,
Pcyt1a, Pecr, Pfkl, Phospho1, Pip5k1c, Pkd2, Pklr, Plac8, Pld2, Pnpla2, Pola2, Polr2c, Polr2i, Pom121, Popdc2, Ppm1f, Ppp1ca, Ppp4r3a, Prelid1, Prf1, Prph, Prpsap2, Psmb10, Psmb3, Psmc4,
Psmd11, Psmd13, Psme4, Ptgds, Ptp4a3, Ptpn7, Puf60, Pycard, Rai14, Ran, Rapsn, Rgr, Rhoc, Rmnd5a, Rnd2, Rnf10, Rpl10a, Rpl12, Rpl29, Rpl35a, Rpl39, Rps11, Rps15, Rps20, Rrp7a,
RT1-Da, S100a9, S100b, Sars1, Scn4a, Sdhb, Selenop, Septin5, Serp1, Serpina3m, Serpini2, Sert1, Setd1a, Sft2d1, Sh2b1, Shmt2, Slc14a1, Slc14a2, Slc25a33, Slc39a4, Slc5a5, Slc6a11, Slc6a18, Slc6a8, Slc7a12,
Slc7a7, Slk, Slpi, Smad5, Smco4, Sparc, Spc24, Spon2, Spp1, Srrm2, Stmp1, Stx1b, Suox, Tbca, Thpol1, Tmem14c, Tmem158, Tmem41a, Tnf, Tnfsf12, Tp53, Tpsb2, Trak2, Trappc1, Tubb4b,
Tubb5, Tyrobp, Ubl4a, Ubqln1, Ubqln4, Urah, Usp2, Vdr, Vipr1, Vps51, Ypel3, Ywhag, Zfhx4, Zfp830, Zranb3

Down-regulated or lower (285):
Brox Anp32e Jchain Cd48 Ptdss1 Pgk1 Snw1 Tsc22d4 Calm3 Hk1 Msl1 Vdac2 Arrb2 Tmed7 Runx1 Atp5mc1 Ube2b Tpt1 Fem1b Brd3 Tnfsf13 Ahcy Prps1 Cxxc5 LOC685548
Cenpt Atp5pb Rps19 Rps8 Tmem50a Rere Nedd8 Spcs3 C1qbp S100a4 Irak1 Sec11a Sdcbp Tagln2 Cd63 Dnaja2 Tmed2 Serbp1 Ceacam9 Nup107 Ube2j2 Nipsnap3a Inpp5b Atp5f1a Npm1
Bst1 Cdc25b Ndel1 Ttyh3 Itpa Arf4 Anxa1 Ltap1 Psme2 Akt1 Alas2 Gmfg Cltc Rpl10 Xpo7 LOC366772 Ybx3 Acaa2 Rbis Trim28 Atp6ap2 Ankrd13c Rbm10 Ap1s2 Dusp7
Pcbp1 Zc3h15-ps3 Ca2 Ankrd10 Rpia Calm2 Rpsa Slc38a2 Usp33 Eif5b-ps1 Pacc1 Topbp1 Cdc50a Prg2 Tollip Lig4 Hspa5 Snrpel1 Nedd4l Ncapd2 Mrfap1 Stk10 Tbce Sod2 Nfe2
Ptpn6 Txn1 Glul Cyp1a1 Lcp1 Ifngr1 Psma5 Cdv3l1 Prdx2 Ilk Atp5mc2 Cnot10 Tfrc Psmd2 Csrp1 H2ax Fbxw5 Wdr1 Sod1 Flna Kmt5a Dync1i2 Hnrnpk Rbm39 Rps17
Cd53 Tgoln2 Sf3b3 Phb2 Wdr13 Cops4 Cd37 Serf2 Akap17a Ptpn11 Psma6 RGD1561181 Zfp36l2 Ranbp9 Usp14 Ceacam1 Tacr1 Ywhah Msl2 Thada Sptbn1 Hmgb2 Pon2 Son Haus4
Mki67 Atp2b1 Fech Casp2 B3GNT1 Glcci1 Cxcl12 Diaph1 Nxt1 Cd36 Pdia3 Cbfb Gstp1 Uba2 Cept1 Ddx6 Gabarap Mmp14 Nme2 Stard7 Atp5f1c Ndufa5 Cnp Memo1 Dek
Derl1 Cdkn2c Nek9 Pmpca Emc10 Psma4 Slc30a9 Hspe1 Tmcc2 Secisbp2l Incenp Trim27 Mknk1 Rps3a Rack1 Anapc5 Rrm1 Rps6 Cd44 Snrpb Nup210 Ldha Tpm4 Dnajc9 Rpl32
Lsm14a Ctbp1 Rnaset2 Rab27a Rbbp7 Hp1bp3 Slc40a1 Lypla2 Sh3bgrl3 Dstn Rab6a Cfl1 Npy Swi5 Grk2 Zfc3h1 Dnmt1 Urod C17h6orf62-ps1 Rpl23 Tmed9 Atp5mc3 Cycs Uhrf2 Tardbp
Tln1 HIAT1 Trappc13 Ppp1cb Myh9 Gdi2 Srgn Stt3b Mdh2 Cr1l Vdac3 Snx5 Lcn2 Ostf1 Bpgm Macroh2a1 Arhgdib Stmn1 Lage3 Pdlim1 Prdx1 Rbm8a Xpo1 Nnt Ubl3
Afg3l2 Hmgn1 Syvn1 Ldhal1 Pgam1 Zfand6 Cox5a Selenof Kdelr2 Rnf130 Sub1 Uso1 Rps10 Igfbp5 Stradb Tcp1 Ivns1abp Pgap6 Dock8 Ap2m1 Skap2 Ddx42 Hnrnpa1 Hnrnpm Ptcd3
Bzw2 Immt Arhgap45 Top1 Clns1a Rb1 Cdk1 P4hb Mier1 Srsf5
